Gene list: Polycomb Repressive Prc1 Hf GSE112386 1
Species: Mus musculus
Database: Enrichr library RNAseq Automatic GEO Signatures Mouse
Study: GSE112386
Set type: genes differentially expressed between conditions of a GEO RNA-seq study

Up-regulated or higher (250):
Abat, Abcb1b, Abcc8, Abhd2, AC152063.15, Acsl6, Adcy1, Adgrb1, Adgrg6, Aebp1, Aff2, Alx3, Anks1b, Aplp1, Arhgap44, Arhgef25, Arnt2, Atxn1, B4galt5, B4galt6, Barx1, Begain, Bend4, Bend7, C77370,
Cacna1c, Cacna1g, Cacna1h, Cacna2d1, Cacng4, Cacng7, Cadps2, Camk2b, Camk2n1, Camkv, Castor2, Ccng1, Cdk5r2, Cdkn1c, Celf2, Clcf1, Cldn6, Col2a1, Col5a1, Coro2a, Cpne7, Cracdl, Cxcl12, Dab1, Ddah1,
Diras2, Dlk1, Dmrt1, Dmrt3, Dmrta2, Dnm1, Doc2b, Dock3, Dpysl5, Duoxa1, Ebf4, Elfn1, Ephb2, Fam124a, Fam174b, Fat3, Fbn1, Fbn2, Fezf1, Fgd5, Flnc, Fmnl2, Fmnl3, Foxd1, Foxf2,
Gabbr1, Gata4, Glis3, Gm18981, Gm266, Gm2956, Gm3002, Gm3468, Gm3739, Gnao1, Gpr153, Gpr27, Greb1, Gria3, H2-K1, Hexa, Hif3a, Hivep3, Hmx1, Homer2, Hoxa11, Hoxa13, Hoxd13, Hspa2, Igdcc4,
Igfbp2, Igfbp4, Igfbp6, Igsf9b, Ina, Inf2, Iqgap2, Irs4, Isl2, Jph4, Kank2, Kcna1, Kcnb1, Kcnd3, Kcnh7, Kcnip1, Kcnma1, Kcnn3, Kif1a, Kirrel3, Krt6a, Krt7, Lancl3, Lrp8, Lyn,
Mab21l1, Map1b, Mapk11, Ebf3, Mast4, Mecom, Meis2, Mfge8, Mlxipl, Mpped2, Myrf, Nav1, Nell2, Nes, Nhsl2, Niban1, Nid1, Nkx2-4, Nkx2-9, Nkx6-1, Nptxr, Npy1r, Nrk, Ntm, Ntng2,
Olfml2a, Onecut2, Osr1, Osr2, Otx1, Panx2, Paqr9, Pax3, Pax6, Pax9, Pde10a, Pde5a, Pde8a, Pde9a, Peg10, Pgr, Piezo2, Pknox2, Pkp2, Plagl1, Plcb4, Plxnc1, Podn, Podxl, Ppm1h,
Ppm1j, Ppp2r2c, Prdm16, Prdm6, Prom1, Pros1, Prox1, Pth1r, Rab31, Rab6b, Raet1e, Rbp1, Rin3, Rspo1, Rtl1, Runx3, Ryr1, Ryr2, Satb2, Scarf2, Scn5a, Sema5b, Sema6d, Septin3, Serpine2,
Sfmbt2, Sfrp2, Shank3, She, Shisa7, Shisal1, Shox2, Sim2, Sipa1l2, Six1, Six2, Slc2a3, Slc35f2, Slc6a17, Slc6a6, Slc7a10, Snx25, Sobp, Socs5, Sox14, Speg, Spock2, Sptb, Sv2b, Sypl2,
Tafa5, Tbc1d9, Tbx15, Tbx3, Tgfa, Tgfb1i1, Tmprss2, Tnik, Tox2, Tpm2, Trank1, Tshz3, Tubb2b, Ubash3b, Unc5a, Utf1, Vstm2a, Wt1, Zfhx3, Zfhx4, Zfp521, Zfp57, Zic1, Zic2, Zmat3

Down-regulated or lower (250):
Aadacl3, Abi3bp, Acoxl, Acsbg1, Adgra2, Adgra3, Adh6b, Adrb2, Ahr, AIM1, Ajuba, Akr1e1, Aldh3b2, Alox12e, Angel1, Ank, Ano7, Anp32a, Aox4, Apoe, Arg2, Arhgap24, Arhgef4, Arl4a, Arrdc3,
Arrdc4, Art4, Bnc1, Atad2, Atad5, Atp13a4, Aunip, Bcl2l13, Bmper, Bnc2, C1qtnf1, C1s1, Ca13, Calcrl, Casp2, Casz1, Cbr2, Cbr4, Ccer2, Cdca7, Cdhr5, Cdkn1b, Cenpu, Chst2, Clca3a1,
Clca3a2, Cln6, Clspn, Cps1, Crygn, Cxcr4, Cyp2b10, Cyp2f2, Cyp2g1, Cyp4a32, Cyp4b1, Dhfr, Dhrs3, Dio2, Dlx2, Dlx3, Dnase1l1, Dnmt1, Dscaml1, Dsg4, Dut, Ednra, Eid1, Elmod1, Enox2,
Entrep1, Nbl1, Ephb6, Fa2h, Fam13a, Fgf2, Fignl1, Fosl2, Frmd4a, Frmd6, Fsbp, Fzd5, Fzd7, Gab1, Gabrp, Gadl1, Gen1, Gins1, Gins2, Gjb4, Gm17743, Gm973, Gna14, H2bc3, H3f3b,
Hadha, Hells, Hlcs, Hmgb1, Hmgcs2, Hoxa2, Hoxc13, Hsd3b6, Hspa12a, Id1, Id4, Idh1, Ifi27, Inpp4b, Ipmk, Irx2, Ism1, Isoc1, Itga1, Kcnj16, Kcnv1, Krcc1, Krt25, Krt27, Krt28,
Krt35, Krt71, Krt73, Krt77, Krt87, Lap3, Lgals12, Lgi3, Lgr5, Lig1, Lmnb1, Lrig1, Lrig3, Lrrc4, Lrrc72, Lrrcc1, Lrrn3, Map2k6, Mcm2, Mcm3, Mcm4, Mcm5, Mcm6, Mgst2, Mnd1,
Myb, Myrip, Nanos2, Nemp2, Neurl1b, Nfia, Nfib, Nfic, Nfix, Nhsl1, Nlrp10, Nme3, Npl, Nrep, Nrm, Nsd2, Nup210, Osgin2, P2rx7, P2ry1, Pcdh20, Pcna, Pdgfb, Pdzd2, Pdzrn3,
Penk, Pglyrp4, Pi15, Pik3c2g, Pla2g4a, Pnldc1, Pola1, Pole, Pou3f1, Prdm1, Prim1, Prlr, Prune1, Tep1, Ptma, Rab27a, Rassf6, Rbl1, Rbmx, Ret, Rfc4, Rgmb, Sbk2, Sdr16c5, Sdr16c6,
Sectm1a, Selenop, Sema3c, Sema3e, Shh, Skap2, Skint1, Skint7, Skint9, Slc16a10, Slc16a7, Slc25a45, Slc39a10, Slc39a8, Slc7a8, Slco1a7, Slco3a1, Sostdc1, Sox13, Sox21, Sox5, Spata24, Spock1, Sppl2a, Stat1,
Steap4, Stfa3, Tcim, Tent5a, Tgfb3, Tgfbi, Tgm3, Tgm5, Them5, Thrb, Tmprss4, Tox, Trim59, Ugt1a6a, Uhrf1, Usp1, Vdr, Vegfd, Vsnl1, Wdhd1, Ypel4, Zc3h6, Zfp36l1, Zfp808, Zgrf1
